Silenced gene: COX5B
Species: Homo sapiens
Database: CM4AI KOLF21J CRISPRi Gene Perturbation Atlas, Harmonizome

Up-regulated genes (241):
ALDOA, CFAP97D2, ZNF492, CCDC40, ZFPM2, FITM1, SIGLEC5, RLBP1, ZMYND10, CRACR2A, ALPG, AK5, SFTPA1, KRT86, AKR7A3, SMIM43, OR10A6, SPDEF, ZNF257, LTF, EEF1A1, ZNF254, FUT6, TRAF3IP2, FAM9C,
PMP2, INVS, SPMIP4, TRPM5, GRXCR2, NDP, TMEM184B, IL16, RASGEF1C, SMIM41, GRM2, STXBP5L, DNAH8, C9orf50, FGF10, STAP1, CYP2A6, TMC2, MOS, FCRL5, PHF24, CEP162, ELOA2, CCNT1, HMX1,
CROCC2, ALDOB, ADGRA3, YTHDF1, ZNF540, PADI3, UST, B4GALNT2, CEP44, ELN, ACSL5, CRPPA, NCOA1, PROZ, CD8B2, HAPLN2, CPHXL2, RNASE2, FYB1, KCNJ11, C1QTNF8, CRYAA, CAMK1G, GRM6, ATXN2,
FAM81B, CPO, TSPAN32, CLEC4D, FRAT2, KIF12, OSTN, DERPC, TAS2R40, FAM228A, SLC9C2, IGFL2, CFAP69, SLC2A4, TMIGD1, TBC1D28, SLC23A3, FBXO47, OLFM3, CARD9, HRG, MR1, FAM90A12, SLC17A1, BMX,
CSAG1, HCN4, ADIRF, FAM184B, ATOH1, ADRB3, HLX, NKX2-2, CBFA2T2, RNASE9, PDIK1L, GAGE10, LCN10, RGS13, COMP, CCR3, HTR4, ABCB11, SBK3, TMEM196, ADRA1B, PGA5, SPATA16, MYH3, ALLC,
FRK, RPS29, GALNT15, DDX4, GJC2, PRSS22, RGPD4, SPMIP3, CSNK2A2IP, BNIP3, FAM240C, OR2A1, SLX1A, HEY1, TMEM163, CLEC18B, B3GNT8, SPOCK2, ANKRD30A, MGLL, HKDC1, ATOH8, CDX1, CFH, ADPRS,
VNN2, NXPE4, ACSM4, PRPH, ANKK1, FOXC1, IL5, MUC13, C9orf78, TGM2, ZC3H8, DSPP, TM4SF19, GSC, ECI1, SLC36A2, SLC28A3, VSTM1, CASP4, SDC2, NCKAP1L, NOG, NMUR2, TGM3, TNFRSF25,
MED29, CCR6, PLAAT5, SLC13A1, RELN, SFTA2, RPLP2, SRGN, LARGE1, MTCL2, KLHL1, TBPL2, DYDC1, CD226, GRIN3A, CRH, DNAI1, CFAP184, SLC6A20, FPGS, CES4A, CD3D, GNRH2, PMP22, LIM2,
APOL4, PPP2R2D, DOK7, DNAI7, MEIG1, TBC1D12, ELAVL4, FAM216B, CHSY1, NEU1, PLRG1, TMED4, SERPINB12, GNLY, MIA, WDFY3, ITGAX, PAXIP1, RGS9BP, GABBR1, SPEF1, MAB21L2, NAGPA, GARRE1, TMEM184C,
PLEK2, SLC22A24, POU3F2, LGALS14, HAS1, C7orf57, C1orf146, ZNF92, KCNE4, GALNT5, ANGPTL8, CIMAP1D, LRCOL1, TMEM151A, EDN1, PTGS1
